NUP50
Homo sapiens, CM4AI KOLF21J CRISPRi Gene Perturbation Atlas, Harmonizome

Up-regulated genes (275):
KCNA1 PSORS1C2 MYL6 GNLY GSTM5 SORCS2 JAKMIP3 RSPH10B ATP6V0E1 MIP ZC3H12D EVPL LAMB4 TFAM TEDC1 AVP RNF146 MARCHF10 TICAM1 WFDC11 PSMA6 SEMA4F SPMIP10 RPL37A SPATA45
HES7 SLC17A8 OR52A5 GATM CLBA1 FABP9 ZC3HC1 CSNK2A3 ADAM20 MGAT3 C2CD4D SEC14L4 TMEM121 BMP8B GRHL1 RPS19 GNA15 RFX2 EXOC1L NGEF PXDC1 ARL13A CBLIF LURAP1L KCNH5
GPR22 REELD1 C9 ATP5MC3 ACACA LYL1 RPL12 EXOG LRRC36 POU2AF1 EGFL7 ADAT3 WNT16 CIMAP1D HMGCS2 CLIC5 EMP2 SPACA9 GMPPA SLC38A3 KCNC4 SHOX2 MMP16 AZGP1 FOXC2
THTPA GOLGA6L4 MT1F P2RX7 TYR DGCR6 IL18R1 FPGT OOSP1 SPATS1 S100A5 OR10AG1 ZNF596 NDUFS3 UPK3B NTRK1 CD28 TERB2 ST6GALNAC2 WFDC6 ADAM21 PRDM16 STYXL2 ACVR2B CREB5
CLDND1 ACOT1 RAP2A APOL6 MOB4 SPRY3 SCNN1G KIAA1210 NEK1 SDCBP KYNU LRRC32 CYP51A1 ODAPH CCDC121 PGR TIGD3 HSD3B7 HKDC1 TSG101 FBXO39 HMGB4 PTGS1 CYTH3 VPREB3
PCDHB13 SLC22A13 NTSR1 BTBD19 SPINK1 DCLK2 CIROP FAM180B GCM1 MS4A12 LDLR PHACTR3 INSRR LCN8 IL1R1 PPEF2 NXNL1 SCGB1A1 TM6SF2 ARL14EPL CD1D RSAD2 GALNT9 CYP3A4 IRF5
AIDA GYPB KLK6 VCAM1 FAM240A PRR20G IGFL3 IL36B SLC6A20 CACNA2D4 AHSG CEACAM8 ADAD2 NYX VEPH1 MRLN CXCL2 ALOXE3 C13orf46 MLN KLF16 TNS4 SMIM47 RASA3 HSPB6
NOP10 ZGLP1 SPMIP9 SSB AP3M2 HTRA4 GRK4 PCDHGB5 CYP4Z1 UPP2 FCER1G TACR1 FAM86B2 QNG1 GIMAP2 TUBB ALAS2 RSPH1 HMGB1 GALNT3 AJM1 AIFM3 FCGBP PCDHAC2 MTMR11
PSMB5 GMCL2 PRSS22 ACOX3 RBX1 GLT6D1 FAM229A GSDMC C9orf43 C19orf53 PTGS2 PI4KB DMP1 TIE1 LMNTD2 TBPL1 TBC1D31 PSTPIP1 RPS8 NANOS2 FIBIN ACY3 KCNV1 ATP1A1 KCNMB1
KLK14 BBS12 RPS15 OSTF1 MYCBP PALS1 PLEKHF1 A4GALT R3HDML STING1 CAPN9 DDTL AXDND1 PTGER1 LPAR5 KAT6B LRMDA ITIH2 PFN1 HELLS TGS1 CLEC18A TMEM225B EIF4EBP3 FUCA1
HSPA5 PLA2G4E COLEC10 PUF60 LCAT KCNC2 DUXB CSF1R RSPO3 BDKRB2 HDHD2 ICAM4 CFAP184 CHCT1 ATP12A CRIP2 SPINT3 CYGB ZYX MAB21L2 SPCS2 MSX2 TUG1 STOML3 VWA3A
